BRD-K28296557_Akt inhibitor IV_RMUGS_6.0_h_10.0_um
Homo sapiens, Harmonizome dataset LINCS L1000 CMAP Signatures of Differentially Expressed Genes for Small Molecules

Set type: small molecule perturbation
Association: gene-small molecule associations by differential expression of gene following small molecule perturbation
Measurement: gene expression by L1000 assay

Increased expression (70):
- 1060P11.3
- ANK3 (ankyrin 3)
- ASNS (asparagine synthetase (glutamine-hydrolyzing))
- ATF4 (activating transcription factor 4)
- BST2 (bone marrow stromal cell antigen 2)
- CALB1 (calbindin 1)
- CCL21 (C-C motif chemokine ligand 21)
- CEBPG (CCAAT enhancer binding protein gamma)
- CFH (complement factor H)
- CGRRF1 (cell growth regulator with ring finger domain 1)
- CHAC1 (ChaC glutathione specific gamma-glutamylcyclotransferase 1)
- CLEC2D (C-type lectin domain family 2 member D)
- CLU (clusterin)
- CTH (cystathionine gamma-lyase)
- CTSW (cathepsin W)
- CXCL8 (C-X-C motif chemokine ligand 8)
- DDIT3 (DNA damage inducible transcript 3)
- DDIT4 (DNA damage inducible transcript 4)
- E2F2 (E2F transcription factor 2)
- EIF4EBP1 (eukaryotic translation initiation factor 4E binding protein 1)
- EZH2 (enhancer of zeste 2 polycomb repressive complex 2 subunit)
- FABP7 (fatty acid binding protein 7)
- FLG (filaggrin)
- GARS1 (glycyl-tRNA synthetase 1)
- GDF15 (growth differentiation factor 15)
- GRAMD2B (GRAM domain containing 2B)
- H2BC8 (H2B clustered histone 8)
- HMOX1 (heme oxygenase 1)
- IFITM1 (interferon induced transmembrane protein 1)
- IFRD1 (interferon related developmental regulator 1)
- INHBE (inhibin subunit beta E)
- LITAF (lipopolysaccharide induced TNF factor)
- LTBP3 (latent transforming growth factor beta binding protein 3)
- MELK (maternal embryonic leucine zipper kinase)
- MICALL1 (MICAL like 1)
- MT1G (metallothionein 1G)
- MT1HL1 (metallothionein 1H like 1)
- MYC (MYC proto-oncogene, bHLH transcription factor)
- N4BP2L2 (NEDD4 binding protein 2 like 2)
- NFKBIA (NFKB inhibitor alpha)
- NLGN4X (neuroligin 4 X-linked)
- OSER1 (oxidative stress responsive serine rich 1)
- PCK2 (phosphoenolpyruvate carboxykinase 2, mitochondrial)
- PIK3IP1 (phosphoinositide-3-kinase interacting protein 1)
- PMAIP1 (phorbol-12-myristate-13-acetate-induced protein 1)
- PROM1 (prominin 1)
- PSAT1 (phosphoserine aminotransferase 1)
- PSPH (phosphoserine phosphatase)
- PTGDS (prostaglandin D2 synthase)
- PTMA (prothymosin alpha)
- QKI (QKI, KH domain containing RNA binding)
- RABGAP1L (RAB GTPase activating protein 1 like)
- RARRES1 (retinoic acid receptor responder 1)
- RNF114 (ring finger protein 114)
- RORA (RAR related orphan receptor A)
- RSL24D1 (ribosomal L24 domain containing 1)
- SEL1L3 (SEL1L family member 3)
- SLC1A1 (solute carrier family 1 member 1)
- SLC30A1 (solute carrier family 30 member 1)
- SLC38A2 (solute carrier family 38 member 2)
- SLC3A2 (solute carrier family 3 member 2)
- SLC7A1 (solute carrier family 7 member 1)
- SLC7A11 (solute carrier family 7 member 11)
- SRSF7 (serine and arginine rich splicing factor 7)
- STAT1 (signal transducer and activator of transcription 1)
- STC2 (stanniocalcin 2)
- TLK1 (tousled like kinase 1)
- TRIB3 (tribbles pseudokinase 3)
- TSC22D3 (TSC22 domain family member 3)
- ZMYND8 (zinc finger MYND-type containing 8)

Decreased expression (49):
A2M, ACAA2, AHNAK2, ARL4C, BPHL, CD36, CEP15, COLEC12, CPE, CRABP2, CX3CR1, DLK1, DPYD, EDN1, EPB41L3, ERBB2, FABP4, GJA1, GSTA4, HLA-DQB1, HMGCS1, ID1, ID4, IER3, IGKC,
IGKV4-1, IGL, INA, INHBB, LAMP3, LMO3, LPXN, MEIS2, MFAP2, NELL2, NINL, NTS, PDLIM3, POSTN, PTGER4, RIN2, SLC27A3, SMARCA1, SOX9, SUGCT, TRIL, TUBB2A, VCAN, ZDHHC11
